Set: GSE74113 Cre-T-vs-Cre+T Mm Islet
Species: Homo sapiens
Database: Enrichr library Diabetes Perturbations GEO 2022
Study: GSE74113
Set type: genes differentially expressed in disease samples or models against controls
Resource: https://appyters.maayanlab.cloud/#/Gene_Expression_T2D_Signatures

Up-regulated or higher (188):
CCKBR CYB5R1 ADM2 GDF15 GCG PPEF2 PF4 ZPBP2 GNG11 ATF5 COL5A2 MMP7 FBP1 PCSK4 GPNMB SMAD9 CLSTN2 HOXA7 SULT1C2 CLCA2 NRIP2 FOXD2 S100A9 ANXA10 RHEBL1
ALDH1L2 SOAT2 ZBED5 CACNG1 EFNA4 FOXD3 KLHL33 LCN2 GPX2 LGR6 EXTL1 SFTPB SLC24A3 PIR TTC9B RAET1E ANO7 KCNJ5 CCNJL FBP2 SLC17A4 COL26A1 FETUB MIOX SCUBE2
SPP1 CRYBB3 LRRC51 RDH12 DCDC2B MORC1 MEF2B ACSBG1 FBXO40 PSPH SLC5A9 AMZ1 TEX14 LYRM7 HMOX1 HFE CATSPER4 SLC25A31 ARHGEF19 METRN TRIB3 TNFRSF25 GLRA1 VSTM2A SPRR1A
MMP11 WIF1 CYB5R2 FAM167B UNC5D PYCR1 CBLN4 PRSS22 TTLL2 ACOX2 SLC67A2 PRAMEF12 ACKR2 TAGAP MYO3B CRTAC1 SPACA1 DUOX2 FGG REEP6 CREB3L3 AVIL ATP7B PCK2 FAM162A
TMEM97 PSAT1 SERPINA7 ALK DUOXA2 GRM1 CHEK2 TACR3 TRIM66 GYS1 IPCEF1 ROBO3 KCNJ8 EREG NAT1 FIBIN STEAP1 TMEM202 SPATC1L MCM8 IL11 KCNN1 PRELID2 ADH7 TRIM71
FBLIM1 CLU STBD1 TTYH1 ADAM12 WNT7A KLHL6 TMEM45A AREG PHYHD1 THSD1 ANGPTL6 CMKLR1 EIF4EBP1 NRCAM UGT1A9 FGF21 IGFLR1 PEMT PFN4 GSDMA SHMT2 HSD17B1 TFR2 UGT1A1
HAS2 CTSE CXCR4 VRTN OPN4 PDK4 GSTA1 STARD5 FOXF2 CAPN8 NUDT6 SPAG6 PIWIL4 IGFBP5 ADCYAP1 ADH4 PRDM9 TFPI2 MSTN FREM2 LRRC55 LTBP2 GSTP1 CACNA2D4 MIMS2
SLC7A3 KCNJ2 SLC4A10 NUPR1 STAR SOX10 NCCRP1 MDH1B CSN3 NFE2L3 UBAP1L AIF1L FZD1

Down-regulated or lower (193):
ACE ACKR1 ADAMTS4 AGR2 AHNAK AKAP12 ALAS2 AMY2B ANGPT1 ANXA1 AOAH AOC3 APOA1 AQP8 ARC ART3 BAIAP2 BARX2 BCL2L14 BDH2 BEND5 BTG3 BUB1 CASQ2 CCDC141
CCDC88C CCL11 CCL19 CCL22 CCL3 CCL4 CCNB1 CCNB2 CD207 CD5L CD83 CD86 CDK1 CEL CELA2A CELA3A CENPF CHST8 CIDEA CIMAP3 CIT CKAP2L CLDN10 CLEC3B CLEC4E
CLPS CLSPN CNGB3 COL4A3 COL6A5 CPA2 CPB1 CSF3 CSRNP1 CTRC CTRL CUZD1 CXCL1 CXCL10 CXCL11 CXCL2 DAB1 DCLK3 DOCK10 E2F8 EFHB EGR1 ELN EMP1 EPHX3
ESCO2 ESR1 F13A1 FAT3 FLNC FNDC1 FOS FOSB FOXF1 GALNT15 GAMT GBP4 GEM GFPT2 GGT1 GJB1 GP2 GP9 HABP2 HMCN1 HOXA1 HOXA2 HP ICAM1 IFITM1
IL10 IL1R2 IL33 IRX3 ISLR ITIH4 KCND3 KCNIP2 KCNK9 KIF11 KRTAP17-1 LAMA2 LEPR LRRC15 LRRN4 LYPD6B MAK MARCKS MET MFSD2A MKI67 MLF1 MYH11 MYL9 NEK2
NGEF NNAT NNMT NOD2 NOXA1 NPAS4 NPHS1 NR4A1 NR4A3 NT5E OGN OLR1 OTOA OTOP3 P2RX1 PAH PBK PDIA2 PDLIM3 PET117 PLA2G1B PLBD1 PLK1 PNLIP PNLIPRP2
PRC1 PRELP PRKCG PRSS1 PRSS3 PTX3 RBP7 RBPJL REG3A RNASE1 RSPH4A SARDH SCEL SCN7A SEC14L3 SELE SELP SERPINB2 SERPINI2 SGCD SLC1A3 SLC39A5 SLFN5 SNTB1 SRPK3
SULT1A1 TBC1D10C TEAD4 TIMD4 TIMP3 TINAGL1 TLR9 TMPRSS5 TNFSF10 TOP2A TPPP3 TRNP1 TROAP TTR VCL VTN XIRP1 ZG16
